Bmal1 Liver Knockout ZT20 GSE70499
Mus musculus, Enrichr library RNA-Seq Disease Gene and Drug Signatures from GEO

Study: GSE70499
Set type: genes differentially expressed between conditions of a GEO RNA-seq study
Resource: http://www.ncbi.nlm.nih.gov/geo/

Up-regulated or higher (497):
Aadac, Aass, Abat, Abcb11, Abcc2, Abcc3, Abcg5, Acaa2, Acad11, Acadl, Acadm, Acadvl, Acat1, Acat3, Acsm1, Adh1, Adh5, Adk, Afm, Agt, Agxt, Agxt2, Ahcy, Ahsg, Ak3,
Akr1a1, Akr1c6, Alas1, Aldh1a1, Aldh1l1, Aldh2, Aldh4a1, Aldh6a1, Aldh7a1, Aldh8a1, Aldh9a1, Aldob, Ambp, Amdhd1, Amy1, Ang, Angptl3, Aox3, Ap3m1, Apcs, Apoa1, Apoa2, Apoa5, Apob, Apoc1,
Apoc3, Apoc4, Apoe, Apof, Apoh, Apon, Aqp9, Arg1, Asgr1, Asl, Ass1, Atf5, Atp11c, Atp5f1a, Atp5f1b, Atp5f1c, Atp5mc3, Atp5pb, Azgp1, B2m, Baat, BC089597, Bche, Bhmt, Bhmt2,
Bnip3, Bsg, C3, C4b, C4bp, C8g, C9, Calr, Canx, Cat, Cbs, Ccni, Cd164, Cd1d1, Cd36, Cd81, Cdo1, Ceacam1, Ces1c, Ces1f, Ces3a, Cfb, Cfh, Cfhr2, Cfi,
Chchd2, Chd9, Chp1, Clpx, Clu, Cnbp, Comt, Coq8a, Cox4i1, Coxfa4, Cp, Cpb2, Cpn2, Cps1, Cpt1a, Creg1, Crot, Crp, Csde1, Cth, Ctsb, Ctsd, Ctsh, Ctsl, Cyb5a,
Cyp2a12, Cyp2b9, Cyp2c29, Cyp2c37, Cyp2c38, Cyp2c40, Cyp2c50, Cyp2c54, Cyp2c67, Cyp2c68, Cyp2c69, Cyp2c70, Cyp2d10, Cyp2d26, Cyp2e1, Cyp2j5, Cyp3a11, Cyp3a13, Cyp3a25, Cyp3a59, Cyp4a10, Cyp4a14, Cyp4v3, Dbi, Dcaf11,
Ddi2, Ddx3x, Ddx5, Dmgdh, Dnaja1, Dnajc3, Dpyd, Dpys, Ech1, Echdc2, Echs1, Eci2, Eef1a1, Eef1b2, Eef2, Ei24, Eif4a1, Eif4a2, Eif4b, Eif4g1, Eif4g2, Eif5, Elovl2, Ephx1, Ephx2,
Errfi1, Esd, Etfa, Etfb, Etfdh, F10, F12, F2, F5, F9, Fah, Fbp1, Fetub, Fga, Fgb, Fgg, Fgl1, Fh1, Fmo5, Fn1, Ftcd, Fth1, Ftl1, G6pc1, Gabarap,
Gabarapl1, Gc, Gcdh, Gckr, Gclc, Gdi2, Gfra1, Ghitm, Ghr, Gjb1, Glo1, Gls2, Glud1, Glul, Gm10275, Uba52rt, Gm15500, Gm28661, Cfhr4, Gm4952, Gm7536, Gnmt, Got1, Got2, Gpt,
Gpx1, Gpx4, Gstk1, Gstm1, Gstm2, Gstm6, Gstz1, Gulo, Haao, Hacl1, Hadha, Hadhb, Hal, Hamp, Hdlbp, Hebp1, Hectd2, Hgd, Hibadh, Hmgcs2, Hnf4a, Hnrnpa2b1, Hnrnpu, Hp, Hpd,
Hpx, Hrg, Hsd17b13, Hsd17b6, Hsd3b3, Hsd3b5, Hsd3b7, Hsp90ab1, Hsp90b1, Hspa5, Hspa8, Hspa9, Hspb8, Hspd1, Igf1, Igfbp4, Iigp1, Insig2, Iqgap2, Itih1, Itih2, Itih3, Itih4, Itm2b, Klkb1,
Kmo, Kng1, Kng2, Kynu, Lamp1, Lamp2, Lap3, Lars2, Ldha, Lgals9, Lipc, Lonp2, Lpl, Man2a1, Mat1a, Mbl1, Mbl2, Mdh1, Mgst1, Morf4l1, mt-Nd1, mt-Nd2, mt-Nd5, mt-Nd6, Mtch2,
Mug3-ps, Mug1, Mug2, Mup10, Mup3, Mup7, Myo1b, Naca, Nat8f2, Ndrg2, Ndufs2, Nipsnap1, Nnmt, Npm1, Nr1i3, Nrn1, Nucleolin, Oat, Oaz1, Otc, P4hb, Pah, Paics, Pbld2, Pck1,
Pcx, Pdia3, Pdia6, Pemt, Pgrmc1, Phyh, Pigr, Pipox, Plg, Plin2, Pon1, Ppia, Prdx1, Prdx6, Prlr, Proc, Prox1, Proz, Psap, Ptma, Ptp4a1, Pygl, Pzp2, Qdpr, Qsox1,
Rack1, Raet1d, Rarres2, Rbp4, Rdh7, Retsat, Rgn, Rida, Rnase4, Rorc, RP24-560O24, Rpl10-ps3, Rpl10a-ps1, Rpl11, Rpl13a, Rpl14, Rpl15, Rpl17, Rpl18, Rpl18a, Rpl19, Rpl21, Rpl23, Rpl23a, Rpl24,
Rpl26, Rpl3, Rpl30, Rpl32, Rpl35a, Rpl37a, Rpl4, Rpl41, Rpl6, Rpl7, Rpl7a, Rpl8, Rpl9, Rplp0, Rplp1, Rps13-ps1, Rps14, Rps15, Rps17, Rps18, Rps19, Rps2, Rps24, Rps25, Rps27,
Rps27a, Rps29, Rps3, Rps3a1, Rps4x, Rps5, Rps6, Rps7, Rps8, Rps9, Rpsa, Rrbp1, Rsrp1, Scarb2, Scp2, Sdc1, Sdc2, Sdc4, Sdha, Selenop, Sephs2, Serinc1, Serinc3, Serpina10, Serpina1a,
Serpina1b, Serpina1c, Serpina1d, Serpina3k, Serpina3m, Serpina3n, Serpinc1, Serpind1, Serpinf1, Serpinf2, Serping1, Slc10a1, Slc22a1, Slc25a15, Mup1, Slc25a25, Slc25a5, Slc27a2, Slc27a5, Slc38a3, Slc38a4, Slc7a2, Slco1a4, Slco1b2, Sod1,
Sord, Sqor, Srsf5, Ssr3, Stard10, Stra6l, Suclg1, Sult1a1, Sult1d1, Sult2a8, Tat, Hc, Tcp1, Tdo2, Tfr2, Tgoln1, Tlcd4, Tmbim6, Tmed2, Tmem106b, Tmem176b, Tmem205, Tmem59, Tmprss6, Tpt1,
Tpt1-ps3, Trf, Ttc36, Ttpa, Ttr, Ubb, Ubc, Ube2d3, Ugp2, Ugt1a1, Ugt2a3, Ugt2b1, Ugt2b34, Ugt2b35, Ugt2b36, Ugt2b5, Ugt3a2, Upb1, Uqcrc2, Uroc1, Vcp, Vtn

Down-regulated or lower (499):
Amy2a2 Gm12250 Slc16a11 Prex2 Gbp11 Extl1 Zap70 Rab23 Bbc3 Adh6-ps1 Thrsp Slc2a5 Unc13b Cyp2d41-ps Mup15 Ca3 Gngt1 Enho Gm17040 Orm1 Acaa1b Obp2a Cphx1 Ahnak Tlcd1
Blm Ces1b Fxyd7 Pltp Stard4 Fdps Fabp1 Gabrq Ptgr1 Gm7336 Nsdhl Dnai1 Reg1 Cela2a Ces1e Mup13 Zfp987 Paqr7 Slc26a6 Serpina1e Xlr3b Susd4 Zfp773 Tstd1 Agap2
Abhd6 Aqp4 Tnfrsf19 Gm13464 Sult5a1 Fasn Mgp Rnase1 Fdft1 Gm7656 Col14a1 Mup14 Dio1 Rasgrp2 H2-Q5 Tff3 Pdilt Hamp2 Gm6104 Pclo Rec114 Mup-ps20 Fabp5 Ak4 Il17rb
Reck Kyat3 Cxcl9 Slc35f2 Gpx7 Cyp2a4 Ttc39a Orm2 Ces3b TMEM28 Nme4 Reep5 Emp2 Zfp979 Slc13a2 Nes H2bc21 Ugt2b38 Mcm10 mt-Co2 Tagln2 Amy2a5 Ctrb1 Abi3bp Tmprss4
Colgalt2 Dynll1 Tpm2 Gm28819 Gdf15 Trpv1 Sult2a6 Bdnf Acat2 Mup2 Prss8 Mid1ip1 mt-Co3 Cyp3a41a Gstp1 Nat8f6 Mup-ps12 Tmc7 Sytl5 mt-Nd4 Ank3 Aldh1b1 Slc2a4 Hspb1 Rnf186
Nap1l3 Dct Xlr4a Tcirg1 Acly Tmem25 H2-Q6 GM13225 Ugt1a9 Zfp993 Mup-ps14 Cep162 Ces1d Disp2 Smoc2 Zfand4 H1f2 Aldh3b3 H2-Q10 Prss3b Camk4 Cyp21a1 Smim22 Rrm2 Slc16a13
Pcsk9 C6 Tfpi2 Ifi27l2b Prss53 Klf7 Sult2a1 Sult2a3 Gm21983 Zdhhc2 H4c8 Hsf2bp Syne4 Kyat1 Saa1 Alas2 Arl4d Gm4459 Ptprt Postn Mup18 Arhgef16 Mup-ps13 Nat8f7 Sult2a2 Rcan2
mt-Cytb Krt23 Clstn3 Lag3 Akr1c21 Nrp2 Ces4a Fmr1nb Atp6-ps Fitm1 Them7 Alpl Gm10382 D130043K22Rik Serpina9 Slc15a2 Elovl6 Gpc1 Gm13341 Ttc39c Tnnc1 Osbpl5 Cyp4a12b Uox Amy2a1
Ten1 Tlcd2 Depp1 Mup-ps16 Scd1 Clic5 mt-Co1 Dpy19l3 Try4 Pdzk1ip1 H2-Q1 Gale Gzmb Lipg Gm15375 Mup5 Prxl2b AC152063 Gm4956 Gabbr2 Slc39a5 Vcl Flacc1 Rdh11 Utp14b
Nrep Ovol3 Adamtsl1 Rsph4a St6galnac4 Cox7a1 Azin2 Tlr4 Cyp2b13 Fbf1 Nat8f1 Dhcr7 Peg10 Wfdc2 Gpam Zfp982 Mr1 Adam12 Cyp2d40 Clic3 Hba-a2 Gpx6 Ces2c Cyp3a44 Gm19426
Rhbg St3gal6 Gm13340 Mup9 Trib1 Nrg4 Gm11992 Olfml1 Tm7sf2 Arsa mt-Atp6 Eif4e3 Crygn Slc22a7 Klk1b4 Lonrf1 Chrna4 Bhlhe41 Dlec1 Lsr Kcp Htra4 Ugt1a5 Ccl21d Slc7a15
mt-Atp8 Mup11 Sh2d4a Fam47e Clec2h Gm19013 Ifi47 Rarb Mup-ps1 Lama3 Grid1 Me1 Xlr4b Ppl Sparcl1 Gm8941 Cpb1 Klrd1 Gm14735 Tbc1d30 Capn8 H1f3 Rps13 Alb Cyp2d9
Cd209f Gm45234 Sqle Sult3a2 Apol9b Smyd1 Acacb Ccdc24 Sult2a5 Ighm BC021767 Tmem51 Eci3 Dntt Nat8 Upp2 Col15a1 Cyp2a5 Gm10327 Ripor2 Gsta2 Lad1 Acox1 Tafa2 Cnmd
Rab3il1 Cyp51 Mup-ps18 Mup17 Timp3 mt-Nd3 Odad3 Grm8 Msmo1 Aacs Tlr5 RP23-325D10 Ppp1r1b Gm29920 H1f4 Slc10a2 Nat8f5 Serpinh1 H3c15 Fkbp11 Slc1a5 Acss2 Pnlip Gm14760 Aqp8
2010106E10Rik Far1 Atg16l2 Gm12033 Wfdc21 Pgd Sspo Egfem1 Mup6 Lrat Gm14288 Rbp1 Aldoc Spatc1l Mup16 Cpa1 Arhgef39 Saa2 Hba-a1 Ces2b Cyp4a12a Lnx1 Pitx3 Bmp4 Ethe1
Rogdi Pdk1 Hmgcs1 Serpina4-ps1 Smim1 Cyp2d37-ps Bmper Selenbp2 Prodh2 Sc5d Esr1 Fam81a Hunk S1pr5 G6pdx Gng11 Thy1 Tiam2 Clps Mup-ps5 Mup19 Saa4 Gsta1 Fmn1 Cxcl1
Kcnt2 Slc51b Mup8 Sack1f Sult3a1 H2-K2 Mterf2 Osgin1 Cys1 Cdh1 Cpxm1 Ackr2 H2-Q7 Barhl1 Gsta4 Myl7 Gzma Hes6 Itgae Prss2 Orm3 Mup-ps19 Cyp17a1 Lss Trpc2
Tnfaip8l3 Amy2a4 Adrb3 Lifr Cyp8b1 Try5 Idi1 Gm8893 Cyp2u1 Dkk4 Cyp46a1 Dpt Mup-ps4 Kcnk10 Mme Gstp2 BC049352 Serpine2 Cyp1a2 mt-Nd4l Ugt2b37 Tle3 Sema5b Mup20 Spsb4
Proca1 Gm21985 Sox12 P2rx5 Osbpl3 Slc47a1 Hcn3 Pklr Phf19 Caln1 Ypel4 H3c14 Pnpla3 Insig1 GM43738 Fmo3 Hbb-bt Col27a1 Onecut1 Phkg1 Ropn1l Sspn Sytl1 Hsd11b1 Xlr3a
Gramd2b Pilrb1 Cyp2d34 Mki67 Mapk15 Ces2d-ps H2bc6 Rps13-ps2 Pcp4l1 Nr0b2 Hbb-bs Prrx1 Pmvk Hmgcr Slc22a26 Tbx6 Gm28438 Acmsd Mvd Amy2a3 Ugt1a10 Ldaf1 Gm7334
